CPC007 A549 6H-ncgc00188700-01-10.0
Homo sapiens, Enrichr library LINCS L1000 Chem Pert

Set type: genes differentially expressed after treatment with a drug or compound
Resource: https://clue.io/

Up-regulated or higher (40):
- AKR1B1 (aldo-keto reductase family 1 member B)
- ASS1 (argininosuccinate synthase 1)
- ATP6V1E1 (ATPase H+ transporting V1 subunit E1)
- AURKA (aurora kinase A)
- BAHCC1 (BAH domain and coiled-coil containing 1)
- BCAR3 (BCAR3 adaptor protein, NSP family member)
- CA4 (carbonic anhydrase 4)
- CAPN9 (calpain 9)
- CAT (catalase)
- CMC2 (C-X9-C motif containing 2)
- CNPY3 (canopy FGF signaling regulator 3)
- CYP51A1 (cytochrome P450 family 51 subfamily A member 1)
- GARRE1 (granule associated Rac and RHOG effector 1)
- GRM1 (glutamate metabotropic receptor 1)
- HHLA1 (HHLA1 neighbor of OC90)
- HNRNPAB (heterogeneous nuclear ribonucleoprotein A/B)
- IDUA (alpha-L-iduronidase)
- INTS9 (integrator complex subunit 9)
- ITGA2 (integrin subunit alpha 2)
- ITGA5 (integrin subunit alpha 5)
- ITGA6 (integrin subunit alpha 6)
- KCNF1 (potassium voltage-gated channel modifier subfamily F member 1)
- LOC100499177
- LOX (lysyl oxidase)
- MBNL1 (muscleblind like splicing regulator 1)
- MLNR (motilin receptor)
- NCR1 (natural cytotoxicity triggering receptor 1)
- NOLC1 (nucleolar and coiled-body phosphoprotein 1)
- NPM1 (nucleophosmin 1)
- PGAM1 (phosphoglycerate mutase 1)
- PTK2B (protein tyrosine kinase 2 beta)
- SMG7-AS1 (SMG7 antisense RNA 1)
- TBC1D1 (TBC1 domain family member 1)
- WASHC3 (WASH complex subunit 3)
- ZNF821 (zinc finger protein 821)
- ZNF83 (zinc finger protein 83)
- ZNF862 (zinc finger protein 862)
- ZSCAN5A (zinc finger and SCAN domain containing 5A)
- ZSWIM1 (zinc finger SWIM-type containing 1)
- ZWINT (ZW10 interacting kinetochore protein)

Down-regulated or lower (38):
- AKIRIN2-AS1
- CD164 (CD164 molecule)
- TIMM9 (translocase of inner mitochondrial membrane 9)
- CTRB2 (chymotrypsinogen B2)
- HLA-DRA (major histocompatibility complex, class II, DR alpha)
- BMP15 (bone morphogenetic protein 15)
- CYLC1 (cylicin 1)
- GHRHR (growth hormone releasing hormone receptor)
- ETV5 (ETS variant transcription factor 5)
- ETF1 (eukaryotic translation termination factor 1)
- GCAT (glycine C-acetyltransferase)
- ANK2 (ankyrin 2)
- COPS8 (COP9 signalosome subunit 8)
- CDKN2D (cyclin dependent kinase inhibitor 2D)
- ATP6V0C (ATPase H+ transporting V0 subunit c)
- ARL4D (ARF like GTPase 4D)
- ASMT (acetylserotonin O-methyltransferase)
- NPRL3 (NPR3 like, GATOR1 complex subunit)
- IGHA1 (immunoglobulin heavy constant alpha 1)
- COMT (catechol-O-methyltransferase)
- CASP10 (caspase 10)
- RASA1 (RAS p21 protein activator 1)
- DR1 (down-regulator of transcription 1)
- NUP210 (nucleoporin 210)
- SPR (sepiapterin reductase)
- NFIB (nuclear factor I B)
- KAT2B (lysine acetyltransferase 2B)
- CALM1 (calmodulin 1)
- DDAH1 (dimethylarginine dimethylaminohydrolase 1)
- ZNF148 (zinc finger protein 148)
- PDS5A (PDS5 cohesin associated factor A)
- NET1 (neuroepithelial cell transforming 1)
- EPAS1 (endothelial PAS domain protein 1)
- H2BC8 (H2B clustered histone 8)
- PRKCQ (protein kinase C theta)
- ASB8 (ankyrin repeat and SOCS box containing 8)
- TMEM230 (transmembrane protein 230)
- DOCK9 (dedicator of cytokinesis 9)
